CPC013 A375 6H-BRD-A10523515-10.0
Homo sapiens, Enrichr library LINCS L1000 Chem Pert

Set type: genes differentially expressed after treatment with a drug or compound
Resource: https://clue.io/

Up-regulated or higher (4):
SYNRG, FSD1, PIK3R3, DDR2

Down-regulated or lower (9):
- LDAH (lipid droplet associated hydrolase)
- ARHGAP25 (Rho GTPase activating protein 25)
- BATF (basic leucine zipper ATF-like transcription factor)
- GLP2R (glucagon like peptide 2 receptor)
- POP4 (POP4 ribonuclease P/MRP subunit)
- ASIC2 (acid sensing ion channel subunit 2)
- AP1M2 (adaptor related protein complex 1 subunit mu 2)
- BZW1 (basic leucine zipper and W2 domains 1)
- DSG2 (desmoglein 2)
